Set: CPC012 PC3 24H-t5212475-10.0
Species: Homo sapiens
Database: Enrichr library LINCS L1000 Chem Pert
Set type: genes differentially expressed after treatment with a drug or compound
Resource: https://clue.io/

Up-regulated or higher (66):
- ACTG1 (actin gamma 1)
- EI24 (EI24 autophagy associated transmembrane protein)
- AKT1 (AKT serine/threonine kinase 1)
- ATG9A (autophagy related 9A)
- NALF2 (NALCN channel auxiliary factor 2)
- PROM1 (prominin 1)
- GAPDH (glyceraldehyde-3-phosphate dehydrogenase)
- TNFAIP8 (TNF alpha induced protein 8)
- WNT7A (Wnt family member 7A)
- PDLIM4 (PDZ and LIM domain 4)
- SMC1A (structural maintenance of chromosomes 1A)
- RNF34 (ring finger protein 34)
- FOXC2 (forkhead box C2)
- MELK (maternal embryonic leucine zipper kinase)
- BMP3 (bone morphogenetic protein 3)
- ACAA2 (acetyl-CoA acyltransferase 2)
- KCNJ1 (potassium inwardly rectifying channel subfamily J member 1)
- NFATC3 (nuclear factor of activated T cells 3)
- NEU2 (neuraminidase 2)
- ZSCAN32 (zinc finger and SCAN domain containing 32)
- CTSL (cathepsin L)
- POLR2B (RNA polymerase II subunit B)
- TRPM3 (transient receptor potential cation channel subfamily M member 3)
- UBAP2L (ubiquitin associated protein 2 like)
- GGCX (gamma-glutamyl carboxylase)
- ARHGAP19 (Rho GTPase activating protein 19)
- VAV3 (vav guanine nucleotide exchange factor 3)
- NPEPL1 (aminopeptidase like 1)
- MARCKS (myristoylated alanine rich protein kinase C substrate)
- RPA1 (replication protein A1)
- DNAI2 (dynein axonemal intermediate chain 2)
- IDUA (alpha-L-iduronidase)
- CCHCR1 (coiled-coil alpha-helical rod protein 1)
- DTL (denticleless E3 ubiquitin protein ligase adapter)
- CAPRIN1 (cell cycle associated protein 1)
- LOC220594
- APMAP (adipocyte plasma membrane associated protein)
- NRF1 (nuclear respiratory factor 1)
- CDKN2D (cyclin dependent kinase inhibitor 2D)
- CORO1A (coronin 1A)
- SOX11 (SRY-box transcription factor 11)
- KAZALD1 (Kazal type serine peptidase inhibitor domain 1)
- KRT6A (keratin 6A)
- DUSP22 (dual specificity phosphatase 22)
- CDHR1 (cadherin related family member 1)
- COL1A1 (collagen type I alpha 1 chain)
- RREB1 (ras responsive element binding protein 1)
- APOE (apolipoprotein E)
- LONP2 (lon peptidase 2, peroxisomal)
- EPHX2 (epoxide hydrolase 2)
- BET1 (Bet1 golgi vesicular membrane trafficking protein)
- WASHC3 (WASH complex subunit 3)
- NOSIP (nitric oxide synthase interacting protein)
- PPP1R14B (protein phosphatase 1 regulatory inhibitor subunit 14B)
- FUBP1 (far upstream element binding protein 1)
- L1CAM (L1 cell adhesion molecule)
- PTK2B (protein tyrosine kinase 2 beta)
- ERLIN1 (ER lipid raft associated 1)
- CGA (glycoprotein hormones, alpha polypeptide)
- LIMCH1 (LIM and calponin homology domains 1)
- LOXL2 (lysyl oxidase like 2)
- ADH5 (alcohol dehydrogenase 5 (class III), chi polypeptide)
- GJD2 (gap junction protein delta 2)
- REEP4 (receptor accessory protein 4)
- AP1S1 (adaptor related protein complex 1 subunit sigma 1)
- HEBP1 (heme binding protein 1)

Down-regulated or lower (43):
ADCY2, AKR1C1, AP2B1, APOL3, APOL5, ASB1, ASS1, ATP6V1D, BCAT1, BPIFA1, C2orf72, CALR, CDC14A, CDKL5, CDKN1A, CES3, CIAO3, CNOT7, COPB2, CTRL, CYP2A7, DDX3X, DNPH1, DPF2, DUSP3,
EFR3B, EIF4EBP1, ELAC1, ELAVL4, EPRS1, GABBR1, GATA3, GRK3, ITCH, KCTD12, KIFBP, LBR, LSR, MAPKAPK2, MYL9, NR1H2, OXCT1, STAT5B
